# BRD-K05645536

Organism: Homo sapiens
Source: Harmonizome dataset LINCS L1000 CMAP Chemical Perturbation Consensus Signatures
Set type: small molecule perturbation
Association: gene-small molecule associations by differential expression of gene following small molecule perturbation
Measurement: gene expression by L1000 assay

Increased expression (54):
- PTK2 (protein tyrosine kinase 2)
- SHB (SH2 domain containing adaptor protein B)
- ENOSF1 (enolase superfamily member 1)
- PFKL (phosphofructokinase, liver type)
- LYN (LYN proto-oncogene, Src family tyrosine kinase)
- ZNF280B (zinc finger protein 280B)
- PIK3C2A (phosphatidylinositol-4-phosphate 3-kinase catalytic subunit type 2 alpha)
- HOXA4 (homeobox A4)
- GGCT (gamma-glutamylcyclotransferase)
- CNDP2 (carnosine dipeptidase 2)
- LZTS1 (leucine zipper tumor suppressor 1)
- TK1 (thymidine kinase 1)
- PAIP1 (poly(A) binding protein interacting protein 1)
- FCGR2A (Fc gamma receptor IIa)
- LYZL6 (lysozyme like 6)
- CPA2 (carboxypeptidase A2)
- INO80D (INO80 complex subunit D)
- YEATS4 (YEATS domain containing 4)
- ENOPH1 (enolase-phosphatase 1)
- PLK1 (polo like kinase 1)
- MTERF3 (mitochondrial transcription termination factor 3)
- TOPBP1 (DNA topoisomerase II binding protein 1)
- SHTN1 (shootin 1)
- CALCB (calcitonin related polypeptide beta)
- P2RY6 (pyrimidinergic receptor P2Y6)
- GP2 (glycoprotein 2)
- DNAH17 (dynein axonemal heavy chain 17)
- LILRB1 (leukocyte immunoglobulin like receptor B1)
- CACNA1B (calcium voltage-gated channel subunit alpha1 B)
- FCER1G (Fc epsilon receptor Ig)
- CSF1R (colony stimulating factor 1 receptor)
- SEC24D (SEC24 homolog D, COPII component)
- MOG (myelin oligodendrocyte glycoprotein)
- PIWIL1 (piwi like RNA-mediated gene silencing 1)
- KBTBD2 (kelch repeat and BTB domain containing 2)
- RELN (reelin)
- YWHAZ (tyrosine 3-monooxygenase/tryptophan 5-monooxygenase activation protein zeta)
- CD300C (CD300c molecule)
- NELFA (negative elongation factor complex member A)
- UPP1 (uridine phosphorylase 1)
- LILRB2 (leukocyte immunoglobulin like receptor B2)
- MOBP (myelin associated oligodendrocyte basic protein)
- GATA4 (GATA binding protein 4)
- ARPC1B (actin related protein 2/3 complex subunit 1B)
- CENPN (centromere protein N)
- ERI2 (ERI1 exoribonuclease family member 2)
- HTN1 (histatin 1)
- PPP4R2 (protein phosphatase 4 regulatory subunit 2)
- GABRA4 (gamma-aminobutyric acid type A receptor subunit alpha4)
- NUTF2 (nuclear transport factor 2)
- PSPH (phosphoserine phosphatase)
- MARCO (macrophage receptor with collagenous structure)
- TREM2 (triggering receptor expressed on myeloid cells 2)
- DENND1A (DENN domain containing 1A)

Decreased expression (74):
- HSD17B10 (hydroxysteroid 17-beta dehydrogenase 10)
- STAT5B (signal transducer and activator of transcription 5B)
- RPL12 (ribosomal protein L12)
- RPL17 (ribosomal protein L17)
- APBB2 (amyloid beta precursor protein binding family B member 2)
- RPL29 (ribosomal protein L29)
- RPL22 (ribosomal protein L22)
- HCP5 (HLA complex P5)
- PRG3 (proteoglycan 3, pro eosinophil major basic protein 2)
- CLCA4 (chloride channel accessory 4)
- CLC (Charcot-Leyden crystal galectin)
- COG2 (component of oligomeric golgi complex 2)
- CD40 (CD40 molecule)
- SLC18A1 (solute carrier family 18 member A1)
- CEACAM7 (CEA cell adhesion molecule 7)
- TNIP1 (TNFAIP3 interacting protein 1)
- PTCD3 (pentatricopeptide repeat domain 3)
- PCNA (proliferating cell nuclear antigen)
- GCDH (glutaryl-CoA dehydrogenase)
- RPL4 (ribosomal protein L4)
- TRAPPC12 (trafficking protein particle complex subunit 12)
- RPS5 (ribosomal protein S5)
- RPL31 (ribosomal protein L31)
- UBXN1 (UBX domain protein 1)
- TACC2 (transforming acidic coiled-coil containing protein 2)
- PADI4 (peptidyl arginine deiminase 4)
- IDH3B (isocitrate dehydrogenase (NAD(+)) 3 non-catalytic subunit beta)
- GNAI1 (G protein subunit alpha i1)
- ZNF133 (zinc finger protein 133)
- EXTL2 (exostosin like glycosyltransferase 2)
- SERPINB13 (serpin family B member 13)
- RRP12 (ribosomal RNA processing 12 homolog)
- BTK (Bruton tyrosine kinase)
- LRRC31 (leucine rich repeat containing 31)
- PREPL (prolyl endopeptidase like)
- RPL38 (ribosomal protein L38)
- RPL18 (ribosomal protein L18)
- SERPINB7 (serpin family B member 7)
- PRG2 (proteoglycan 2, pro eosinophil major basic protein)
- MPPE1 (metallophosphoesterase 1)
- KSR1 (kinase suppressor of ras 1)
- HDC (histidine decarboxylase)
- NACA (nascent polypeptide associated complex subunit alpha)
- MS4A1 (membrane spanning 4-domains A1)
- MTARC1 (mitochondrial amidoxime reducing component 1)
- DAXX (death domain associated protein)
- PNMT (phenylethanolamine N-methyltransferase)
- TMX2 (thioredoxin related transmembrane protein 2)
- VDAC2 (voltage dependent anion channel 2)
- SERPINB10 (serpin family B member 10)
- RPL10A (ribosomal protein L10a)
- CHGB (chromogranin B)
- RMND5B (required for meiotic nuclear division 5 homolog B)
- TNMD (tenomodulin)
- LTA (lymphotoxin alpha)
- PHC1 (polyhomeotic homolog 1)
- NOP53 (NOP53 ribosome biogenesis factor)
- RPL15 (ribosomal protein L15)
- SLC25A3 (solute carrier family 25 member 3)
- SIRPB1 (signal regulatory protein beta 1)
- CIAO1 (cytosolic iron-sulfur assembly component 1)
- KRT15 (keratin 15)
- HIF1AN (hypoxia inducible factor 1 subunit alpha inhibitor)
- RPS14 (ribosomal protein S14)
- CLCA2 (chloride channel accessory 2)
- SLC35B1 (solute carrier family 35 member B1)
- RACK1 (receptor for activated C kinase 1)
- DUOX2 (dual oxidase 2)
- RPS14P3 (ribosomal protein S14 pseudogene 3)
- GRAP2 (GRB2 related adaptor protein 2)
- SOHLH2 (spermatogenesis and oogenesis specific basic helix-loop-helix 2)
- ACSM3 (acyl-CoA synthetase medium chain family member 3)
- VPREB3 (V-set pre-B cell surrogate light chain 3)
- ZNF750 (zinc finger protein 750)
